CPC008 A375 24H-ncgc00242337-01-10.0
Homo sapiens, Enrichr library LINCS L1000 Chem Pert

Set type: genes differentially expressed after treatment with a drug or compound
Resource: https://clue.io/

Up-regulated or higher (83):
- APEH (acylaminoacyl-peptide hydrolase)
- APOBEC3A (apolipoprotein B mRNA editing enzyme catalytic subunit 3A)
- ARHGAP35 (Rho GTPase activating protein 35)
- ARHGEF10 (Rho guanine nucleotide exchange factor 10)
- ATP5F1D (ATP synthase F1 subunit delta)
- ATP8B2 (ATPase phospholipid transporting 8B2)
- ATXN2L (ataxin 2 like)
- BAZ2A (bromodomain adjacent to zinc finger domain 2A)
- BIRC5 (baculoviral IAP repeat containing 5)
- CEP104 (centrosomal protein 104)
- CEP76 (centrosomal protein 76)
- CHCHD7 (coiled-coil-helix-coiled-coil-helix domain containing 7)
- CLCNKB (chloride voltage-gated channel Kb)
- CNPPD1 (cyclin Pas1/PHO80 domain containing 1)
- COCH (cochlin)
- COIL (coilin)
- COL10A1 (collagen type X alpha 1 chain)
- CPD (carboxypeptidase D)
- CUL9 (cullin 9)
- CYP1A2 (cytochrome P450 family 1 subfamily A member 2)
- CYP2E1 (cytochrome P450 family 2 subfamily E member 1)
- DBNDD1 (dysbindin domain containing 1)
- DCUN1D4 (defective in cullin neddylation 1 domain containing 4)
- DECR2 (2,4-dienoyl-CoA reductase 2)
- DENND5B (DENN domain containing 5B)
- DUSP26 (dual specificity phosphatase 26)
- EIF4E (eukaryotic translation initiation factor 4E)
- EMILIN1 (elastin microfibril interfacer 1)
- ENTPD4 (ectonucleoside triphosphate diphosphohydrolase 4)
- FAM234B (family with sequence similarity 234 member B)
- FBLN2 (fibulin 2)
- FSD1 (fibronectin type III and SPRY domain containing 1)
- GGCX (gamma-glutamyl carboxylase)
- GRK6 (G protein-coupled receptor kinase 6)
- HTR3A (5-hydroxytryptamine receptor 3A)
- IGHM (immunoglobulin heavy constant mu)
- IGKC (immunoglobulin kappa constant)
- IGLV6-57 (immunoglobulin lambda variable 6-57)
- IGSF3 (immunoglobulin superfamily member 3)
- IL16 (interleukin 16)
- IMPG1 (interphotoreceptor matrix proteoglycan 1)
- INF2 (inverted formin 2)
- ITGA2B (integrin subunit alpha 2b)
- ITGA4 (integrin subunit alpha 4)
- ITGB2 (integrin subunit beta 2)
- KCNN4 (potassium calcium-activated channel subfamily N member 4)
- KIF15 (kinesin family member 15)
- KLHL26 (kelch like family member 26)
- KPNB1 (karyopherin subunit beta 1)
- LOX (lysyl oxidase)
- LY75 (lymphocyte antigen 75)
- MBNL1 (muscleblind like splicing regulator 1)
- MEAK7 (MTOR associated protein MEAK7)
- MLNR (motilin receptor)
- NOP14-AS1 (NOP14 antisense RNA 1)
- NQO2 (N-ribosyldihydronicotinamide:quinone dehydrogenase 2)
- NRIP2 (nuclear receptor interacting protein 2)
- NRIP3 (nuclear receptor interacting protein 3)
- PATJ (PATJ crumbs cell polarity complex component)
- PAX4 (paired box 4)
- PKLR (pyruvate kinase L/R)
- PLCE1 (phospholipase C epsilon 1)
- POU3F2 (POU class 3 homeobox 2)
- POU5F1P4 (POU class 5 homeobox 1 pseudogene 4)
- PPP6R1 (protein phosphatase 6 regulatory subunit 1)
- REEP4 (receptor accessory protein 4)
- S100A6 (S100 calcium binding protein A6)
- SHTN1 (shootin 1)
- SMG7-AS1 (SMG7 antisense RNA 1)
- SRCAP (Snf2 related CREBBP activator protein)
- STUM (stum, mechanosensory transduction mediator homolog)
- TBC1D1 (TBC1 domain family member 1)
- TCF12 (transcription factor 12)
- TCF20 (transcription factor 20)
- TGM1 (transglutaminase 1)
- UGT8 (UDP glycosyltransferase 8)
- ULK2 (unc-51 like autophagy activating kinase 2)
- WASHC3 (WASH complex subunit 3)
- ZNF365 (zinc finger protein 365)
- ZWILCH (zwilch kinetochore protein)
- ZWINT (ZW10 interacting kinetochore protein)
- ZXDB (zinc finger X-linked duplicated B)
- ZXDC (ZXD family zinc finger C)

Down-regulated or lower (128):
- INTS15 (integrator complex subunit 15)
- FUBP1 (far upstream element binding protein 1)
- PGRMC1 (progesterone receptor membrane component 1)
- TPD52L2 (TPD52 like 2)
- ACYP2 (acylphosphatase 2)
- ABCD1 (ATP binding cassette subfamily D member 1)
- ABR (ABR activator of RhoGEF and GTPase)
- SATB2 (SATB homeobox 2)
- EIF5A2 (eukaryotic translation initiation factor 5A2)
- DBP (D-box binding PAR bZIP transcription factor)
- GABRG2 (gamma-aminobutyric acid type A receptor subunit gamma2)
- TMCO1 (transmembrane and coiled-coil domains 1)
- ZNHIT6 (zinc finger HIT-type containing 6)
- DUSP4 (dual specificity phosphatase 4)
- ADAM5 (ADAM metallopeptidase domain 5 (pseudogene))
- GGNBP2 (gametogenetin binding protein 2)
- ACYP1 (acylphosphatase 1)
- ARHGAP25 (Rho GTPase activating protein 25)
- HARS1 (histidyl-tRNA synthetase 1)
- FAM131B (family with sequence similarity 131 member B)
- DCAF15 (DDB1 and CUL4 associated factor 15)
- ADM (adrenomedullin)
- PSME3IP1 (proteasome activator subunit 3 interacting protein 1)
- AGPAT1 (1-acylglycerol-3-phosphate O-acyltransferase 1)
- DNAJC2 (DnaJ heat shock protein family (Hsp40) member C2)
- CHD5 (chromodomain helicase DNA binding protein 5)
- CDK1 (cyclin dependent kinase 1)
- DEPDC5 (DEP domain containing 5, GATOR1 subcomplex subunit)
- CCL18 (C-C motif chemokine ligand 18)
- TFDP1 (transcription factor Dp-1)
- CGGBP1 (CGG triplet repeat binding protein 1)
- ANK2 (ankyrin 2)
- CACNB2 (calcium voltage-gated channel auxiliary subunit beta 2)
- GHITM (growth hormone inducible transmembrane protein)
- BTN2A1 (butyrophilin subfamily 2 member A1)
- GFI1B (growth factor independent 1B transcriptional repressor)
- SOCS2 (suppressor of cytokine signaling 2)
- CCHCR1 (coiled-coil alpha-helical rod protein 1)
- CLCN6 (Cl-/H+ antiporter 6)
- HMGCS1 (3-hydroxy-3-methylglutaryl-CoA synthase 1)
- E2F2 (E2F transcription factor 2)
- CISD1 (CDGSH iron sulfur domain 1)
- CCDC81 (coiled-coil domain containing 81)
- COASY (Coenzyme A synthase)
- MMP1 (matrix metallopeptidase 1)
- ATG9A (autophagy related 9A)
- ATP10B (ATPase phospholipid transporting 10B (putative))
- GYPA (glycophorin A (MNS blood group))
- KHDC4 (KH domain containing 4, pre-mRNA splicing factor)
- BRINP3 (BMP/retinoic acid inducible neural specific 3)
- CPOX (coproporphyrinogen oxidase)
- ARHGEF9 (Cdc42 guanine nucleotide exchange factor 9)
- DYRK1B (dual specificity tyrosine phosphorylation regulated kinase 1B)
- ERAP1 (endoplasmic reticulum aminopeptidase 1)
- ELAVL1 (ELAV like RNA binding protein 1)
- GRN (granulin precursor)
- OGFOD3 (2-oxoglutarate and iron dependent oxygenase domain containing 3)
- ATPAF2 (ATP synthase mitochondrial F1 complex assembly factor 2)
- ACAT2 (acetyl-CoA acetyltransferase 2)
- CAPRIN2 (caprin family member 2)
- ADCY2 (adenylate cyclase 2)
- PSME2 (proteasome activator subunit 2)
- RRS1 (regulator of ribosome synthesis 1)
- RXYLT1 (ribitol xylosyltransferase 1)
- RAB4A (RAB4A, member RAS oncogene family)
- CDH9 (cadherin 9)
- PYGL (glycogen phosphorylase L)
- CHEK1 (checkpoint kinase 1)
- ARHGEF40 (Rho guanine nucleotide exchange factor 40)
- C2CD2 (C2 calcium dependent domain containing 2)
- FZR1 (fizzy and cell division cycle 20 related 1)
- MELK (maternal embryonic leucine zipper kinase)
- IMPDH1 (inosine monophosphate dehydrogenase 1)
- AASDHPPT (aminoadipate-semialdehyde dehydrogenase-phosphopantetheinyl transferase)
- EXTL1 (exostosin like glycosyltransferase 1)
- CREB3L1 (cAMP responsive element binding protein 3 like 1)
- CD320 (CD320 molecule)
- ANAPC5 (anaphase promoting complex subunit 5)
- ASB1 (ankyrin repeat and SOCS box containing 1)
- CASKIN2 (CASK interacting protein 2)
- CACNB1 (calcium voltage-gated channel auxiliary subunit beta 1)
- ZNF586 (zinc finger protein 586)
- LINC01558 (long intergenic non-protein coding RNA 1558)
- RRP12 (ribosomal RNA processing 12 homolog)
- SMIM7 (small integral membrane protein 7)
- ANXA7 (annexin A7)
- INPP1 (inositol polyphosphate-1-phosphatase)
- FKBP15 (FKBP prolyl isomerase family member 15)
- ARHGAP35 (Rho GTPase activating protein 35)
- ATP2B1 (ATPase plasma membrane Ca2+ transporting 1)
- ABCG4 (ATP binding cassette subfamily G member 4)
- ACRV1 (acrosomal vesicle protein 1)
- RBM15B (RNA binding motif protein 15B)
- FEZ2 (fasciculation and elongation protein zeta 2)
- ATF7IP (activating transcription factor 7 interacting protein)
- LSR (lipolysis stimulated lipoprotein receptor)
- ALPK1 (alpha kinase 1)
- SMYD3 (SET and MYND domain containing 3)
- BHLHE40 (basic helix-loop-helix family member e40)
- ABCG1 (ATP binding cassette subfamily G member 1)
- ADSS2 (adenylosuccinate synthase 2)
- FST (follistatin)
- ZNF783 (zinc finger protein 783)
- ACTB (actin beta)
- EBP (EBP cholestenol delta-isomerase)
- CCL5 (C-C motif chemokine ligand 5)
- HMBS (hydroxymethylbilane synthase)
- IGF2BP2 (insulin like growth factor 2 mRNA binding protein 2)
- CORO1A (coronin 1A)
- MRPS16 (mitochondrial ribosomal protein S16)
- HMGCR (3-hydroxy-3-methylglutaryl-CoA reductase)
- ALCAM (activated leukocyte cell adhesion molecule)
- CLCN7 (Cl-/H+ antiporter 7)
- EHMT1 (euchromatic histone lysine methyltransferase 1)
- ABO (ABO, alpha 1-3-N-acetylgalactosaminyltransferase and alpha 1-3-galactosyltransferase)
- ZNHIT2 (zinc finger HIT-type containing 2)
- DCAF7 (DDB1 and CUL4 associated factor 7)
- SMARCA4 (SWI/SNF related BAF chromatin remodeling complex subunit ATPase 4)
- TXNL4B (thioredoxin like 4B)
- CPSF1 (cleavage and polyadenylation specific factor 1)
- ACSL5 (acyl-CoA synthetase long chain family member 5)
- PIN1 (peptidylprolyl cis/trans isomerase, NIMA-interacting 1)
- ZMIZ1 (zinc finger MIZ-type containing 1)
- OXA1L (OXA1L mitochondrial inner membrane insertase)
- BECN1 (beclin 1)
- NSUN6 (NOP2/Sun RNA methyltransferase 6)
- EWSR1 (EWS RNA binding protein 1)
- EFNA5 (ephrin A5)
